Gene set: CRCGN016_MCF10A.WT.HP_24H:C03
Species: Homo sapiens
Database: Harmonizome dataset Carcinogenome Chemical Perturbation Carcinogenicity Signatures
Description: pcb126 1.11 um perturbation at 24 h in MCF10A.WT.HP (Carcinogenome)
Set type: small molecule perturbation
Association: gene-small molecule perturbation associations by differential expression of gene following small molecule perturbation
Measurement: gene expression by L1000 assay

Increased expression (23):
GNAI1 IGHMBP2 NFKBIE ADO E2F2 COMP RELB ADAT1 PECR DHRS2 MCUR1 FOS TIPARP MOK ATG101 DHDDS RRP9 BNC1 CGRRF1 GRAPL IL24 MUL1 FBXL8

Decreased expression (13):
CDC45 NPDC1 CANT1 THAP11 CARMIL1 CUL4B KDM3A RNF167 OXA1L ANXA2 VDAC1 XPO7 PUF60
